Gene list: GSE146612 1 V 0 AMIODARONE HUMAN
Species: Homo sapiens
Database: Enrichr library RummaGEO DrugPerturbations 2025
Study: GSE146612
Set type: genes differentially expressed after treatment with a drug or compound
Resource: https://rummageo.com/

Up-regulated or higher (263):
ABCA3, ACACA, ACD, ACSL1, ACSS2, ADAM12, ADAMTS12, ALAS1, ALDOC, ANGPTL4, ANK2, AP1M2, APOL2, ARHGEF2, ARHGEF7, ASAH1, ATP6AP1, ATP6V0B, ATP6V1E1, AVPI1, BLOC1S3, BPIFA1, CA8, CABLES1, CADM2,
CCL26, CCNB1IP1, CCNJL, CCNYL1, CD63, CD68, CDHR1, CES1, CFH, CHAC1, CHPF, CHRNA1, CLCN5, CLIP4, CLMP, CLTC, COA6, COL6A1, CRYGN, CSAG3, CSF1, CSTB, CTSA, CTSD, CTSL,
CUTA, CX3CL1, CYP1B1, CYP39A1, DDIT3, DDX60, DHCR24, DHCR7, DLL4, DMBT1, DMXL2, DNER, DPP7, DUSP4, EGFL7, ELL2, EPAS1, ERRFI1, ETV3, EYA4, F2RL1, FAM50B, FAM9B, FASN, FBXO27,
FDFT1, FDPS, FLCN, FMNL2, FNIP1, FRMD8, FTH1, FTL, FUCA2, GBA1, GBE1, GDF15, GLMP, GM2A, GNPDA1, GOLGA7B, GPATCH2L, GRAMD2B, GUCY1A1, HEG1, HELZ2, HEXB, HMGCR, HMGXB3, HPS1,
HS1BP3, HSD17B7, IER3, IFI30, IFI35, IFI44, IFIT2, IFIT3, IFITM3, IGF2R, IGSF8, IL4I1, INSIG1, ISG15, ITGA2, ITM2A, ITM2C, KCNJ2, KIAA0319, LAMP1, LAMP2, LDLR, LGALS8, LMBR1, LOC112694756,
LONRF3, LPCAT2, LPIN1, LTAP1, LURAP1, LY96, M6PR, MAPK8IP2, MCTP1, MEF2D, MFSD12, MGAT4B, MICA, MSMO1, MVD, MVK, MYH14, NAMPT, NAT8, NCSTN, NHSL1, NIBAN1, NOMO1, NOMO3, NPC1,
NPC2, NSDHL, NSMCE2, OAS2, OASL, OLR1, OSBPL1A, PARP10, PATL1, PCDHAC1, PCDHGA12, PDP2, PFKFB4, PHF1, PHF20, PHLDA1, PI4K2A, PIM3, PLCG2, PLIN2, PLPP6, POPDC3, PPARG, PPFIA4, PRKCH,
PRXL2A, PTDSS2, PTGES, PTPRH, PWWP2B, RAB29, RAB32, RAB7A, RAI14, RBCK1, RCAN1, RFLNB, RHCG, RHOBTB3, RNASET2, RPS12, RRAGC, RRAGD, RTN4RL2, SCAMP3, SCARB1, SCG2, SCML1, SCO2, SH3D19,
SHC1, SIPA1L2, SIRT2, SLC16A3, SLC16A6, SLC17A5, SLC17A7, SLC20A1, SLC26A2, SLC43A3, SLC50A1, SLC6A14, SLC6A6, SLCO2B1, SLK, SMIM29, SMOX, SNCA, SNCG, SOAT2, SPART, SPIRE1, SPRY4, SQLE, SQOR,
SQSTM1, SRGN, ST3GAL1, STC1, STING1, STX3, STXBP5L, SUN1, SYNM, TAPBP, TBC1D20, TDP2, TIMP1, TMBIM1, TMEM147, TMEM178B, TMIGD2, TPBG, TRIB3, TRIM27, TWIST1, UBE2Q1, UNC5D, UPP1, VAT1,
VEGFC, VGF, VPS18, WBP2, WFS1, WSB1, ZEB2, ZNF345, ZNF350, ZNF529, ZNF614, ZNF616, ZSCAN18

Down-regulated or lower (1258):
NPY4R2, C2orf68, TRIM24, FAM131C, CDK2AP2, COG4, VPS72, VGLL3, CDC42BPB, APPL2, NCOR1, PHLPP1, SORBS3, ZBED3, CAV2, PAPSS1, ALDH4A1, MITF, RBM15B, UGT1A7, CDR2L, MED13L, TBC1D10B, SULF2, KCNK5,
FGF12, BTBD6, VPS37D, MAML1, FANCD2, PELI1, SEPTIN8, DCBLD1, MZB1, CRB3, DPYSL3, KNTC1, GTPBP8, VANGL2, C12orf75, U2AF1, H1-0, FXYD6-FXYD2, RHBDL3, NIPAL4, CDH19, BRD8, SETD2, CDCA8, PIEZO2,
PXMP2, IVNS1ABP, PROB1, SFMBT2, WRAP53, SH3RF2, FBXO24, TUBB4A, NCAPD3, BMPER, SENP1, COL4A5, MYO18A, CRABP2, RNF144A, CHRM3, RUVBL1, EME1, TPX2, SEMA3B, OIP5, AURKAIP1, FAM167A, SART3, KLHL29,
FMC1-LUC7L2, POLA1, RARB, CTTNBP2, SMYD4, LY75-CD302, SRSF4, PDE3A, AKR1B15, SMARCD2, CEACAM5, PLCXD3, HNRNPUL1, GLDC, SULT1A3, CHEK1, ESAM, RBM4, TRAM1, MTMR11, PDZD9, LLGL2, ADCY8, KIF11, GNG2,
TSPAN18, GLIPR2, DLG5, TMEM106C, NDUFA2, PPARGC1A, TBXAS1, RAVER1, CREBZF, RBL1, LIMCH1, PSTPIP2, IL1R1, NOC4L, C1orf226, MRE11, KLHL26, SLC17A3, CNOT1, TGFA, RNASE12, SAFB, PLD2, INCENP, IGFBP6,
UNC93B1, PDE1C, MYO1D, MAGEA3, HDAC1, NAA60, FAM120C, SUN2, INPP4B, TSPYL4, TGFBI, ADCY7, DGCR2, PKN3, KIF12, KCNH3, AGFG2, SRD5A1, SCN9A, NECTIN3, THSD1, CYP26B1, FAM133B, TTC38, NCKAP5,
EPN1, ILK, CASP2, DENND1C, CADM1, RTTN, ABHD10, DPYSL5, MACROH2A2, LLGL1, RASGRF2, SMARCA2, BTBD2, SNRPA, SLCO1B3-SLCO1B7, GPR39, CCAR2, CPSF3, FOXQ1, C1GALT1C1L, GALR2, ATRNL1, TUBA1B, RFC2, HLX,
RARRES1, POLA2, C1orf116, JDP2, RIPK4, ARHGEF39, RMI2, MALRD1, TOX3, LRRC45, CCDC85C, PPL, RAB36, CALM3, GLYATL2, POU3F3, NACC1, HNF4G, EPB41L2, CCDC198, AMMECR1, VCAN, SZRD1, ERC2, GTF2H3,
CA12, SNX1, CHST3, LTBP3, ELAVL1, STMN1, UBR7, KRT80, BCL2L15, SLC38A11, TUBG1, FRMD4A, LTBP1, KCTD1, KRT18, FRAS1, GRIN2B, MPG, MRPL11, ARAP3, CYP2U1, MN1, OSBPL5, TRIM46, USP40,
VEZF1, TKFC, BAAT, EHBP1, NR5A2, CDCA3, TNK1, RNF121, POLR1A, RNF212, AUTS2, NTRK3, PSPC1, HS3ST1, RUSC1, WDR70, ITPRID2, INPP5J, RAB33B, CHAF1B, TMC5, ABRAXAS1, SLC9A2, NUSAP1, SGPP2,
SOX2, PPDPF, TRAF7, SCD5, BUB1B, EDN1, UGT8, MRI1, COBLL1, NHSL2, POLE2, PIH1D1, EPB41L4A, PMEPA1, ASL, DHODH, HAUS8, SELENBP1, TRPM6, ASF1B, NOP9, PRSS23, LAYN, CYBA, MIF4GD,
THY1, OR51E1, DTX2, UGT1A9, CD24, ADORA1, EIF4G2, RPS4Y1, LPAR5, PTX4, DFFB, PRPF38A, COL4A2, FN3KRP, SMIM29, FBXW8, ANKRD2, NSD2, VANGL1, RFX2, CACNG4, TMEM47, MPND, PHKA2, UIMC1,
COL11A1, KIRREL3, TAF9B, TPD52L1, PLCH1, METTL17, LRRC8C, HNRNPR, DENND11, PPP1R9A, NKAIN3, MPP2, SDHA, SLCO1B3, TYMS, CHST14, PTPN13, SUMO2, RASEF, CDH4, SGCD, PLXNB1, PREX1, PTHLH, PPP1R16B,
DYNC2I2, SH2D3A, GPD1L, ANAPC5, AFAP1L2, ZNF620, ZMAT4, CDC42BPG, ALDH18A1, RTN3, COL4A6, STK33, SRRT, NPNT, HNRNPA3, SIVA1, LOXL3, CRIP2, GAL3ST1, USP9Y, TBX3, RNF43, AMIGO1, ANKS4B, BRME1,
SUV39H1, CCNF, TMEM98, SEPTIN2, HNRNPD, COL18A1, SLC17A1, PBLD, HSPBP1, GEMIN2, SMIM44, CCDC92, EPB41L1, HJURP, CPNE4, PHLDB2, WDR18, DNPEP, LRRK2, CRYM, SVOPL, DHRS2, TNFSF15, LGALS12, CDC42EP3,
NLN, ANXA4, PCBP2, ADCY9, TEDC2, LRRC8D, SPC24, NOTCH1, CAVIN2, SNRNP200, NHSL3, CMIP, KLF7, UNG, CCDC106, VAV2, MALL, MAP7, HNRNPM, CARD10, CRTC3, HAUS1, ARG2, MUC5B, BRF1,
SPACA6, KCNJ16, AGPAT2, SLX1B, ARNT2, SDK1, SCTR, UBTF, PAF1, TMEM37, KCNMA1, RABL6, TCAF1, SIRT3, TYRO3, MRTFB, PRPS2, LHX1, CDCA7, TAGLN2, BRD3, NSMCE4A, NEDD9, WDR82, KCNK1,
IFFO2, TMEM59L, VAMP8, PKDCC, ASAP2, IGFBP3, ZNF33B, SMC4, NR1H4, CEMIP2, SACK1B, FAM110B, MUC13, PAQR8, MOB3B, GRK6, RNF19A, SMAGP, CAMSAP3, MEIS1, CLSTN1, DLGAP5, UBFD1, SRC, SIPA1L3,
ITGAE, MAP3K21, ST6GAL2, UBE2C, TSPAN15, DAPK1, DMTN, ZNF488, RFC4, HAUS7, CASKIN2, DDX23, MAP3K1, NXPH2, SYCE1L, HCFC1R1, SYTL5, E2F1, CCNB1, KSR1, ZNF501, TNS1, MB, DDX27, PRIMPOL,
TSPAN5, ZDHHC6, GNB2, CAMKK2, PSD4, SACK1D, PRRX2, VWA5B2, SSBP3, RAB8A, MYO19, SYBU, CNGB1, DBNDD2, PPIP5K1, SEMA4D, PELI2, SAMD1, HERC3, TRIM7, EEF1A2, MTMR1, ACTR1B, COBL, GMDS,
SLCO1B1, SHMT1, VAV3, MPST, KIF18A, NPBWR1, HEMK2, TRIM28, SPTLC2, MOCOS, STK24, CDC7, AURKB, CDCA7L, TRAPPC9, PHKB, TCF7, OBSL1, WDR4, STAC, SCRIB, MEIS2, AADAT, SCARA3, CD70,
H2AX, CD99, BICC1, H1-10, TPPP3, FKBP1B, LPP, HNRNPDL, SKA1, NABP2, KRT6A, PRR5, DOK4, SMKR1, KRT8, GEMIN4, GRIK4, ATP8B3, TLE3, KCNS3, MCM5, TSPAN14, PARD6A, DDB2, ERLN,
FIGNL1, SPATA13, LRIG3, LUC7L, PAX7, AKAP17A, CASTOR2, TACC3, ATP10A, NBEA, NAB1, PDGFC, MYO5C, KIFC3, CLEC16A, NUP37, GABRA3, LARGE1, THADA, WNT7B, RNF157, VWDE, BIN1, ANXA11, ITGB4,
INAVA, WWC1, RGS3, SETD1A, DEPDC7, ANK1, KIF15, PHLDB1, CCDC102A, MEN1, ATP8B1, FSCN1, PHAF1, AKR1C1, TCF7L1, DDB1, TAX1BP3, PTTG1, ROGDI, HECTD3, EFNB2, PPP1R21, PCSK6, EVC, SETBP1,
MBOAT1, PRPF38B, TOP1MT, SDR42E1, AAAS, TRPA1, TNFRSF19, TBC1D8, F5, APBB1IP, TSEN54, PPP4R1, PDAP1, SLC17A4, HOXB13, DDX3Y, KAT8, SMARCB1, CISH, STK32B, TM4SF4, AP2A2, TTC31, AKT1, FRMPD4,
RASSF6, PLCXD2, RIBC2, CCDC80, PRKCZ, IFT46, GPR161, DSC3, ZNF22, HR, PDZK1IP1, LRRC49, IFT81, RAB3IP, RAD51, MISP, PDLIM1, MCU, PCDH18, OLFML3, ZMIZ1, TNRC6A, SERPINA6, NCBP3, KLRG2,
ARHGEF5, MORC4, KIF24, OR4P4, BMP1, MAGI3, KIF18B, TACC1, PHYHIP, PRICKLE2, CDK2, E2F8, ECE1, FGD4, CYP2S1, ZFY, ERC1, PLEKHA6, C10orf62, CDC20, CDK6, RNPS1, PCIF1, SLC25A2, PSRC1,
EPS8, MXD3, CDC42EP1, TTC9, CHAF1A, NCAPG, FBN2, CNN2, AGPAT3, EXT1, SLC25A10, IDNK, SYT6, HIPK2, ENOX1, AOPEP, LGR6, LYPD1, AGRN, NCAPD2, FST, SYT12, CBLN2, ABTB3, KDM1A,
TKT, HMGA2, NASP, TEDC1, LHX8, LDLRAD4, ITGA11, MRFAP1L1, KIF26A, BIRC5, TNS3, SOWAHA, CLSPN, DACT2, PROC, VPS26B, ERBB3, VLDLR, KIFBP, PACS1, SMARCD1, DIS3L, CNPY4, DCLK1, PLEKHG3,
NLRP4, LRRN2, ACSS1, PRDM11, SNRPG, POC1A, PLCE1, EXOC3L4, TTI1, LIMK2, ADRA1B, SNRNP25, CDH2, MPHOSPH9, POLR2I, LMO4, IGSF3, CNOT3, DLG1, STX2, ERICH6, JMJD8, RCC2, NAV1, KRT222,
MANSC1, CELSR1, GPR27, MNS1, REEP4, UACA, PRPF31, AKR1B10, BDH1, SORL1, COL5A1, TWIST2, COLQ, FGD5, CEP192, NEDD4L, NAV2, MGRN1, AKR1C2, ZBED5, PIGM, ELFN2, CCDC14, NRG1, FOXRED1,
POU2AF3, JADE1, PAQR9, MCM10, ATG16L1, ETAA1, BMP4, MFSD6, FARP2, RASSF7, TGFB1I1, SLC23A1, TINAGL1, SOX9, CPEB2, RTN4RL1, NACC2, SYCP1, C21orf58, HNRNPA0, RNF26, IGFBP5, MSL3, RCCD1, CPSF7,
SLC27A2, HHIP, RHOU, TWF2, SLC22A5, TSFM, DHFR, CPLX2, NUP93, BLMH, SPOCK1, TCF7L2, DHFR2, APOBEC3C, LRRCC1, CBX1, NCAPH, FANCA, NUP85, ANKRD26, RAB40B, COL4A4, B4GALT4, CCDC88C, PRICKLE1,
AKAP13, APOBEC3B, SLC22A3, PLG, FOXM1, GPRC5B, IL15, RERG, PPIH, MYOM3, THOC6, GTF2I, OSR2, SLC12A9, CLDN2, DSN1, NRF1, ESPL1, MIPEP, AKAP5, ARHGAP29, MTCL1, TMT1B, MARCKSL1, RNF38,
MYCBP, CHDH, PPP2R3B, CLTCL1, FZR1, MIS18A, SLC2A4RG, SLAIN1, KNL1, HNF1B, GTSE1, PCDHGA5, MST1R, LFNG, SGK3, BDNF, CARHSP1, YWHAQ, RBM20, GIT1, TP53, CLMN, SNX7, RNF40, GRIN2A,
LGI1, CGN, PLCL2, RBBP4, DNMT1, CAVIN3, HPDL, TCF25, SRRM1, DIXDC1, EPCAM, EML1, MCM7, MTA2, MYO15B, IFT70B, PRR15, CC2D1A, COQ8B, DNAJC22, CNTRL, DPYD, TFCP2L1, FSD1, TTLL10,
SMC3, TMSB4Y, AKR7A2, ITIH5, UTY, MYO9B, DHDDS, MKI67, ANTXR1, SMC1A, THRA, TRO, MAGEA6, C1QTNF6, MYO1E, CCDC18, ARHGAP1, TIMELESS, IFT122, NLGN4Y, SLC37A4, CTXN1, NOL4L, PLEKHA7, DALRD3,
IGFLR1, UPK1B, FCHO1, ALYREF, SYT13, PTPRK, ZNF722, MARCHF9, FZD2, GLS2, KISS1R, CSTPP1, PRR5L, TTC7A, DNM1, RAD54L, SSRP1, SYT15B, KHK, RNASEH2A, UQCRC1, ZNF326, ARHGAP11B, PAQR4, APEX1,
CENPF, ENKD1, TENM3, CFTR, SFRP4, DCDC1, EVA1C, NDUFS8, PALD1, DNA2, INTS11, ZNF512, SEMA3E, PLEK2, SHROOM3, HMGB2, FGFR2, TRPC6, PLS1, THOC3, MAOB, ALAD, EIF3C, SPTB, TUBA4A,
DNAJC9, ACY3, GSDMD, TESMIN, ADAMTS9, PTMS, MAP2K6, ATAD5, POLD3, PARN, CREBBP, GPX2, IAH1, TAFAZZIN, TOP6BL, TRNT1, MGLL, CZIB, IGFBP1, DPEP3, EPS8L3, SERPINB1, KLF12, CFAP298, SF3B2,
IL7R, DGKD, XRCC5, CYB5A, PRTFDC1, PRAG1, HELLS, RPGRIP1L, CDKN2C, LRIG1, SLPI, HMBS, MBOAT2, MTHFD1, NFIA, ZBED2, PHYHIPL, GSTM3, FXYD2, SIPA1L1, HSPG2, PARD3, DNAAF5, HIP1, DNM2,
NGEF, PALLD, PTPRS, ARRB2, PFAS, FGFR1, CACTIN, POLD1, EPHA4, SLX1A, WIPF1, CFAP68, B3GNT3, CERKL, TMOD3, GATA6, CPNE2, CCDC170, BRIP1, HP1BP3, LARGE2, MRTFA, AKR1C3, NECTIN1, MT1X,
APBB1, INHBB, XRCC3, NT5DC2, SMN2, ITGA4, EFHB, EIF1AY, NR2C2, HOXA7, AMBP, FSTL4, HOOK1, POF1B, PITPNM1, ARPP21, ABCC4, KRT3, NEURL1B, ADAMTS10, NRP2, ANXA3, PRKCA, EHMT1, SESTD1,
PKP2, PTPRB, ALPK2, PLCB4, BCL11B, XRCC1, LCN2, OTUB1, SUPT16H, SIRPA, SNX17, ELOVL2, MCM3, NPIPA8, MALT1, DBN1, WDR54, SHH, SLC48A1, FAIM2, GEN1, GFRA1, KIF22, RASSF2, BCL2L12,
SF3B3, SH3BP1, EHF, SPSB1, SAMD12, CORO7-PAM16, GINS2, ADD2, PCSK5, MAP7D2, CPNE1, PLCB3, CXorf38, PDXK, GCDH, BCL7C, SPAG5, ATP1A4, CNKSR2, KIAA1549L, HOXA3, CIB4, RAB15, PAXIP1, ZC3H4,
ACD, MMP24, DSG2, HSD3B7, FN1, EHD3, SERPINB9, CNTN1, GUCA2B, SUFU, CENPO, PPP1R1C, TUBA4B, GGCX, ADAMTS16, IFT38, DEGS2, CBX2, TRIM45, ADCY1, ARF5, RNASEH1, SNRNP70, TMTC2, MED25,
MT1F, IL1A, POLR2E, TP53I11, ACAD10, SLC25A15, RACGAP1, IGFBP7, GLIS2, ST6GALNAC3, POGLUT2, LTA4H, ANXA13, COL4A1, BCO1, GPRIN2, TK1, MCM8, RELCH, TRAP1, TPM4, HIRIP3, KIF4A, PXYLP1, FFAR4,
TEF, H2AZ2, SPINK6, MNX1, SH3BGRL2, TBCCD1, CARD11, SPECC1, LMNB2, DZANK1, CAMK2N1, ZNF516, TCP11L1, KIF23, FOXF2, NEO1, RFC5, IFT25, MCM4, DGKA, ASRGL1, MEAF6, SMC6, SPATA17, GAMT,
ARHGAP23, TAF6, EDAR, LACTB2, BCAM, FAM110C, ACADSB, GRB7, PRC1, CAV1, F12, CDH17, PFKFB3, IGSF11, PPP1CA, UHRF1, AP1S3, FBXO43, STK26, GLI2, CARMIL1, CHCHD7, DNM3, KIF20A, RBPMS,
PABPC4L, CCNB2, NUP62CL, ZNF853, SLC9A1, TOP2A, NUP88, ANK3, FMN2, NREP, STRA6, KATNB1, FSTL1, PLEKHA5, YBX2, ALKBH2, CD200R1L, MYRF, TMEM248, GINS4, HNF1A, EXOSC8, PRPF8, CELA2B, EPHB6,
MCM6, KDM5D, CNN3, KIF2C, ADGRA2, CYP4V2, SMAD6, PLK1
